Gene list: CSNK1G3 knockdown 96h MCF7
Species: Homo sapiens
Database: Enrichr library L1000 Kinase and GPCR Perturbations
Set type: genes differentially expressed after knockdown, knockout, mutation or overexpression of the named gene
Resource: https://clue.io/

Up-regulated or higher (300):
CYLC2, ANP32CP, ALDOC, TRPC5, LRRC37A3, RBKS, MIR600HG, PPIA, SLC25A30, RPS6KA6, PPP1CB, MC3R, PCSK1N, GRID2, ANKRD7, HSPA12A, YARS2, ZMYND10, NOVA2, NSUN7, POMC, RHBDL1, NTN1, TLL1, POM121L2,
ZKSCAN4, THPO, GFOD2, NUCB2, CACNA1E, SIGLEC8, DKFZP547G183, CCDC144A, ZNF780B, SYTL2, CALML4, KRTAP5-9, MYO16, IFT122, POLR2J4, CLEC7A, RAB11FIP3, PLA2G7, KIF25-AS1, IFNA8, WDR73, FAM106A, ZFP37, OPRD1, DUSP21,
H2BC17, RWDD2A, SLC19A4P, GRM7, PRPF40A, SPATA1, WBP11, CCT8, LRIT1, FRMD4B, OR11A1, STAM2, CCDC177, MBTD1, RPL7, NECAB2, PDX1, ZNF550, GNA14, CD1A, MYEF2, WDR25, KIAA1549L, LOC100507619, CFAP45,
CDC14A, CALY, TPM4, FRAS1, JPH3, CNKSR2, NEURL1, ZFP2, HRH1, GPR50, CIDEA, REPS1, DNAI4, TACR1, LRRC37BP1, MYO7B, CUX2, ATXN7L3B, NAG18, C8orf44, GJA5, TAS2R14, LIAS, OR2J3, FOLH1,
ATXN7L1, PPY2P, MYH1, PTPRO, TMEM59L, FAM90A1, AAGAB, CA5BP1, UPK1A, REG1A, ZNF629, HEXA-AS1, DNAH7, TTC22, ZNF674, ZNF33B, RXFP3, KCNIP1, MIA2, PCDHGA8, PODNL1, SLC6A11, ATP2B3, PRDM16, TM4SF5,
ZDHHC11, GMFG, PYGO1, PLEKHH3, LOC100507164, CCDC82, ARL15, LAP3, CAST, ESRRG, TOM1L2, UBE2D2, TSSK1B, EPCIP, DLG3, DBF4B, SRD5A3, CCDC40, ANKEF1, ODC1, PPEF2, AVPR2, HIGD1B, MMP27, CATSPERG,
MYCT1, P2RX6, NCAPH2, GYPE, TRAPPC2L, SLC4A1AP, SMG7-AS1, LOC220077, CYRIB, VIP, KRT8P12, ZFHX3, EFNA2, DNAH2, VPS50, ZNF471, CDH22, CFAP46, ALOX15, CTRB2, MMP20, SLC4A3, ANKRD40CL, AHR, RAB9BP1,
ATG16L1, TRIM2, TOGARAM1, FRMD1, MEP1A, TEF, DCAF4, TRPC4, ACSL6, ZNF816, HOXD10, OR2C1, SPAM1, CFAP43, SCNM1, TRMU, H4C7, ENC1, KLHL22, TIMM17A, KRIT1, ITGB1BP1, EFHC1, FBXO24, IL2,
MCAM, DYRK1B, VSX1, ELOA2, VN1R1, NPY2R, LMAN2, EPB41L4A, SMYD2, SNCG, MTRF1L, SLC26A6, KCND2, ADM2, GABRB2, ESR2, PDIA2, SLC5A4, BLK, FAM215A, RASGRP3, FBXW10B, CARF, PKD1L1-AS1, ZPR1P1,
PPIAL4A, NPHP1, CCDC181, KLHDC3, BIRC7, DRC3, SPRYD7, TTC27, GOSR2, SAGE1, MAGEB2, DKFZP434C153, TEKT2, ADAM15, THNSL1, IFNA2, SLC2A11, ASTE1, UGP2, DHX32, C1orf116, ZNF415, PDE6B, CBX6, SREBF2,
SBSPON, ADRA1B, TAS2R10, PI4KA, GOLGA6A, MAST1, PAX8, NR2E3, CSNK1G1, ALG12, ABCC9, ZKSCAN8, LRP2BP, FOXK2, DAB1, DTX3, KIAA1654, HDAC5, ZNF79, VILL, PDZRN3, TRPC7, SEZ6L, AGAP2, TRAPPC11,
C5AR2, CEP295, ZNF219, PAGE1, SLC25A31, OR12D3, PHYHIP, MTNAP1, OPRM1, CD244, NRDE2, RAB13, MAPK4, ORC5, BTBD8, CFTR, ZNF345, KCNQ3, FAM86B1, ZNF234, LINC03124, MTCL2, SPON2, TSPAN12, KLF17P1

Down-regulated or lower (300):
ACOX3, ACTC1, ADAM19, ADRB3, AEN, AKR1C1, AKT1, ANAPC1, ANKLE2, APBB2, APPL1, ARFIP2, ASAH1, ATAD5, ATP11A, ATP13A1, BCL7B, BDH1, BMP6, BNIP3, BRAF, BUB1, C13ORF41, C1orf159, C9orf40,
CAB39, CACNA2D3, CACTIN, CAPZB, CASC3, CBLL1, CCDC22, CCDC88C, CCN6, CCNF, CD247, CD40LG, CD5L, CD70, CDC25A, CDC27, CDH20, CDK5R1, CELF3, CENPO, CHRNA5, CLIP3, CNOT9, COL5A1, CPNE7,
CRTC3, CSN1S1, CTNNAL1, CTSB, CYFIP2, CYP2F1, CYP2R1, CYP3A43, DCAKD, DDR1, DDX23, DDX51, DHX29, DHX34, DIAPH1, DIAPH3, DKK2, DLG1, DTX4, DTYMK, DUOX1, DUSP3, DVL3, E2F1, ECD,
EGLN1, EHMT1, EIF2AK2, EIF4G1, EML3, ERCC5, EREG, ETV1, EXOSC7, EYA3, FANCA, FERMT2, FFAR2, FKBP14, FOSL1, FRMD8, GIT1, GNPDA1, GORASP2, GTPBP4, H2BC12, H4C6, H6PD, HAUS4, HBEGF,
HDGF, HDGFL3, HLA-F-AS1, HNRNPH2, HOXC13, HS3ST3B1, HTR1F, ICAM3, ICMT, IGHG1, IGLV4-60, IKBKE, IL13, IL36A, INSRR, INTS3, IQSEC2, IRF1, ITGB5, JAK3, JPT2, KANSL3, KAT8, KCNJ14, KLHDC4,
KLRC4, KRT13, KRT33A, KRT84, KYAT1, LARP4B, LAT2, LBR, LDHAL6B, LILRA1, LILRA3, LIMK1, LOC100287483, LOC100506469, LRRC59, MAFF, MAPK1IP1L, MAPK6, MAPKAP1, MBD3, MBTPS1, MBTPS2, MDN1, MED20, METTL9,
MFAP3, MFN2, MIS18A, MOB4, MPPED1, MRM1, MS4A5, MSL3, MVB12B, MYC, MYO7A, N4BP3, NAP1L2, NCBP2, NCKAP1L, NCLN, NOL9, NOSIP, NPPA, NRF1, OAS1, OBSL1, OCRL, OGFOD2, PARP1,
PAXIP1, PGD, PGRMC1, PHGDH, PHLDA1, PIAS2, PLCB2, PLK1, PLK3, PML, POFUT1, POMT2, PPP1R1A, PRKCA, PRRG2, PSMB6, PTBP1, PTENP1, PUF60, PUS1, QRICH1, QTMAN, RAB14, RAD23A, RAD51B,
RAD54L2, RAX, RBM7, RBMS1, RBPJ, RC3H2, RGS12, RGS17, RHBDF1, RHCE, RIT1, RNF123, RNF220, RNPS1, ROM1, RPAP1, RPL34, RPLP1, RPP25, RPS13, RPS6KA1, RRAS2, RRP1B, RXRB, S100A3,
SBNO1, SCAMP3, SCARB1, SEMA4F, SETX, SGCB, SH2D2A, SKIC2, SLC10A1, SLC25A22, SLC25A36, SLC31A1, SLC35F2, SLC66A3, SLC68A1, SLC6A6, SMAD9, SMARCA2, SMG6, SMO, SNAI1, SNRPF, SNTA1, SPDL1, SPRR1A,
SPTLC2, SULT2B1, SUV39H1, SYCE1L, SYN2, TAF2, TBC1D5, TEDAR, TFAM, TFF1, TGFA, TIA1, TIAM1, TIMELESS, TIPIN, TM2D3, TMBIM6, TMEM109, TMEM132A, TMEM156, TMEM50A, TPX2, TRAF6, TRAM2, TSSC4,
TTC1, U2AF2, UBAP2L, UBC, UBE3C, UBXN6, UGGT1, URB2, USP1, UTF1, WAC, WDR33, WRAP73, YIF1B, ZBTB18, ZCCHC14, ZDHHC3, ZFY, ZNF197, ZNF281, ZNF426, ZNF428, ZNF528, ZNF574, ZNF672
